Gene set: BRD-K40175214_torin-1_LNCAP_24_h_3.33_um
Species: Homo sapiens
Database: Harmonizome dataset LINCS L1000 CMAP Signatures of Differentially Expressed Genes for Small Molecules
Set type: small molecule perturbation
Association: gene-small molecule associations by differential expression of gene following small molecule perturbation
Measurement: gene expression by L1000 assay

Increased expression (145):
ZBTB16 VPS13B TPP1 TFPI IRS2 SPATA20 H2BC5 NOTCH2NLA MARCHF8 HLA-DPA1 ATMIN WBP2 PCMTD2 SPARCL1 ANKRD36B GJA1 RNASE1 SPOCK1 ID4 KLHL24 IRS1 COLEC12 GOLGA8B RND3 1060P11.3
ENOSF1 SELENOP GABARAPL1 MERTK H1-2 RRAGD MYC TOMM20 IGFBP4 ME3 HLA-C SORL1 NPDC1 ENPP2 ALG13 ENO2 GATAD1 P4HTM SAT1 WAC PDLIM5 MID1 JAG1 MAFF KRT6A
EGFR GPC4 HSD17B11 RPL31 TARBP1 ITPR2 USP34 LAMP2 GRB7 FOXN3 CREG1 INSR NFAT5 KIZ URI1 NEDD4L LOC100272216 TFPI2 PAPSS2 CHI3L1 IDUA STK38L PDGFD RETREG2 ENPP4
TIMP3 ANXA1 PTEN LAMA3 PILRB NDRG1 SEZ6L2 AMDHD2 NPC1 IGFBP3 GUSBP3 ZNF451 CTSH BNIP3L ZSCAN18 CDIPT CST1 PLCB4 ADGRE5 EGR3 GPRC5B NOP53 STON1 GPX4 PLEKHA5
ZFP36L2 WSB1 CIRBP HBP1 ST7 TGM2 SGCB DUSP4 LXN FXR1 CSNK2A2 KTN1 CDK19 RAP1GAP CAMLG FBXW4 PPL GOLGA8A HEATR1 NPIPB3 LAMC2 IDS ETV1 ZNF586 ZNF83
LGALS8 GOLGA4 MAOA LAMB2 DIAPH2 MLPH EPHX1 ARID5B YBX3 CXCL14 ZNF292 IMPDH2 ZMIZ1 ZNF91 N4BP2L2 GOLM1 ITGA3 ZKSCAN1 SPRR1B H2AC6

Decreased expression (129):
PCLAF, NAV3, PSPH, TUBB4B, HSPA8, PIK3R3, PHGDH, ELOVL6, LSM4, KIF20A, CDC42, SDF2L1, ZWINT, TIMELESS, TYMS, NQO1, CKS1B, RFC3, IL7R, IDI1, SLC1A4, EREG, MCM6, GINS4, AK1,
TUBG1, CENPU, SQLE, CDKN1A, DSCC1, FEN1, MGP, IGL, GSTM3, CDK2, POLE2, PIP, PBK, NAT1, CDCA4, RPA3, BIRC5, RFC2, ATF3, DDIT4, GCH1, MYBL2, CSTA, PCNA, H2AX,
CDC25A, ATAD2, CCNE2, MCM4, SPC25, SESN1, PNP, LMO4, MAD2L1, TMEM97, RAD51, CCNA2, GLIPR1, MARS1, CTSZ, MYCBP, CHAC1, BST2, CLIC4, PCK2, EIF4EBP1, TMPO, GINS2, STC2, PMAIP1,
NELL2, TFRC, WARS1, POLA2, APOBEC3B, TOX3, TK1, FABP1, RRM2, MCAM, PDIA4, ZWILCH, RPL39L, MCM3, SHCBP1, H4C3, GINS1, CEP55, EFEMP1, NCAPG2, RFC5, LMNB1, ASNS, BRCA1, MCM5,
KMO, LIG1, NUDT1, RMI1, POLR3K, ATF5, CDC45, ASF1B, SUV39H1, SKP2, MELK, NR2F1, CDK1, MCM10, DTL, ASS1, GATA3, STMN1, HOXC10, TUBB, EBP, RFC4, RNASEH2A, FANCI, EXO1,
CDC6, MCM2, DHRS2, TRIP13
